Gene set: CPC004 PC3 6H-biperiden-10.0
Species: Homo sapiens
Database: Enrichr library LINCS L1000 Chem Pert
Set type: genes differentially expressed after treatment with a drug or compound
Resource: https://clue.io/

Up-regulated or higher (4):
- ANK2 (ankyrin 2)
- ARHGAP19 (Rho GTPase activating protein 19)
- COCH (cochlin)
- LOX (lysyl oxidase)

Down-regulated or lower (9):
- AKR1C1 (aldo-keto reductase family 1 member C1)
- BZW1 (basic leucine zipper and W2 domains 1)
- CLASP2 (cytoplasmic linker associated protein 2)
- FXYD5 (FXYD domain containing ion transport regulator 5)
- MMP2 (matrix metallopeptidase 2)
- CEBPB (CCAAT enhancer binding protein beta)
- ELP4 (elongator acetyltransferase complex subunit 4)
- FRS2 (fibroblast growth factor receptor substrate 2)
- SLC37A4 (solute carrier family 37 member 4)
